Organism: Homo sapiens
Source: Harmonizome dataset Sci-Plex Drug Perturbation Signatures
Set type: drug perturbation
Association: gene-drug perturbation associations by differential expression of gene following drug perturbation
Measurement: gene expression by RNA-seq

Increased expression (500):
SCD, IGF1R, DSCAM, BCAS3, SGCG, PAWR, LDLR, MED13L, MED13, SLC38A1, TRPS1, NRP1, NAALADL2, FUT8, MALRD1, SPTSSB, SVIL, RGS6, DTNA, TPM4, CLIC4, DST, GPRC5A, SLC7A2, YWHAZ,
INPP4B, CUX1, ATP2B1, TANC2, MLPH, TFF1, PTPRK, RHOBTB3, HMGCS1, GOLGB1, DCDC2, CELSR2, COX6C, ITGB5, PPM1D, BASP1, TRIM37, RUNX1, CEMIP2, DSTN, MRPL13, RPS9, NEDD9, RBM47, GLCCI1,
OSBPL9, NAV1, TIMP3, WIPF1, KDM5B, PALLD, VCL, HEATR6, ALCAM, GREB1, EEF2, SLC26A2, KRT80, LONRF2, DHCR7, MVD, MYO1E, ARFGEF2, IARS1, SMG1, LOC112694756, SEMA3B, LMNA, NAV2, ATRNL1,
DAAM1, MYH9, NUFIP2, UBE2H, IRS1, EEIG2, FERMT2, ZKSCAN1, ABHD2, MYL12A, PRSS23, EIF2AK3, PGCKA1, COL5A1, MYO16, TRPM7, CSDE1, ETFA, RAB10, MB21D2, ERBB4, STARD13, FGD4, PBX1, SREBF2,
AREG, GULP1, IDI1, ZNF217, INSR, KLF6, HMCN1, LMBR1, SPPL2A, TPM1, ELP2, DLG5, EEIG1, CAPN8, NOS1AP, JMJD1C, PPP1R12A, FOXO3, NT5DC3, RHPN2, KLHL24, TBC1D9, SDK1, C14orf132, MGLL,
IER3, TENM3, APOLD1, ACACA, SPTBN1, ATRX, MLXIP, NUMB, PSD3, SQSTM1, ACTN4, EIF3A, MAX, IQANK1, FASN, RDX, DEPTOR, SENP5, BCL2, NPC1, CD55, BMERB1, PCED1B, BCAS1, KMT2C,
CYB561, MAVS, ATP9A, AARS1, ITGA2, GLRA3, PRKCH, HOOK2, CAV1, RHEB, XRN1, ACSL3, CDYL2, ANXA2, WDR37, CEP95, RBMX, WAC, GTF2IRD1, RNF19A, STC2, SLC3A2, CLIP1, CCSER1, SQLE,
PRUNE2, OGA, YBX3, STAT3, AOPEP, LAMA4, JUP, KRTAP11-1, CDK13, ADARB1, SPAG9, RASSF8, PRKAR1A, MMAB, COMMD10, NRCAM, AFF4, ATXN3, FAM107B, CHLSN, MBTPS1, SYNE2, ABL2, RNF115, IRS2,
TJP1, PIK3C2A, PLXDC2, SYTL2, SYT10, SLC9A8, GOLGA2, LAMP2, ARHGAP21, SFTPA2, CLU, OSGIN2, LDLRAD4, BTG1, KMT2A, MACC1, MYO1B, DHCR24, UBC, RPL18, RRP12, TSG101, HELZ2, NUCB2, WDR44,
NPTN, ABHD18, CD44, SLC38A2, SHTN1, HELZ, JMY, LSM14A, MYL12B, MBNL1, TMPRSS4, TMEM120B, AK1, ITPK1, PRXL2A, COX6A1, COPB2, TRIM56, THBS1, FDPS, MACF1, STRN3, CTSA, CADM1, RPS14,
SLC7A5, LARP4B, KDELR1, ARHGAP32, ZSWIM6, HERC1, PLD3, N4BP2L2, C1QTNF6, VPS13C, PHF3, EEF1D, INSIG1, RAB11FIP1, CACUL1, RPL30, EXOC4, YARS1, ACLY, IGSF1, ELOVL6, DUSP16, ARID4B, KPNA6, HAGH,
TBX2, CCN5, FBXL2, SLC19A2, ELF2, LPIN1, CSRP1, PTPN1, SLC39A10, ABHD17C, ITGB1, SNX29, PPP2R2A, MBOAT7, RSRP1, CALU, NPC2, SLC9A2, KLHL5, SLC25A13, ATP1A4, SLC7A6, EIF3B, ACSS2, CYP1B1,
POLR2A, MEF2D, SMG7, GSK3B, UBE2N, PDLIM7, GOLM2, SRBD1, MAP4K4, NRDC, PICALM, RYK, WDR70, APPL2, USO1, PTPRE, CPEB2, VEZT, TYW1, TTC3, ACTG1, TEX14, RUSC2, FAM13B, RPS6KA3,
RIPOR3, ANXA3, ATG10, ATP6V0D1, AP1G1, SMURF1, MXD1, SRP54, ARHGAP17, NR2C1, PHF20, RAPGEF2, EIF4G3, HOOK3, NEMF, PTPN21, EMC3, ZC3H3, PFKL, TMEM192, TPM3, DAPK3, CCSER2, ERCC1, UGDH,
ERC2, INTS8, AKAP9, COG5, TLN1, S100A10, IER5L, LTBP1, ADNP, SIAH2, ANAPC5, TACC1, PDCD4, PHACTR4, FRS2, ST6GALNAC2, YPEL2, TNRC6B, LGR4, GART, WWC3, PANK3, SPG11, PKP4, USP43,
ARHGEF3, DNASE1, NSMCE2, CRY1, DNAJC10, TBL1XR1, DPM1, HERC2, TRPC4AP, DOP1B, RPS2, RECQL5, NR3C1, ZNF804B, TARBP1, PRKCA, SETD1B, GINM1, SGPP1, PDLIM5, RPL35A, PABPC1, EZR, MARK4, DUSP4,
LRPPRC, SFI1, ZBTB25, RPS21, JAK1, GNB1, RPS16, STX5, TMOD3, PTPN12, ESF1, POU2F1, PRKAR1B, USP36, DPH6, RNF185, DOCK1, JADE2, PIK3CA, CAMKMT, PPL, RETREG3, TTC1, ANKRD17, CITED2,
MTOR, TSPAN15, ISG20, IGBP1, PTP4A1, JUN, NPNT, LGALS3, YME1L1, RAB1A, NR2C2, SENP6, TCF12, DNAAF2, RALGAPA1, PRPF38B, RPL12, ATG2B, MSMO1, IDS, ARID4A, HMGXB3, NR4A1, TSPAN12, GOLGA8B,
TPT1, SCAF11, ALMS1, NTMT1, CAB39, PITPNB, BICDL1, UBE2B, EIF2AK2, DDX39B, RANGAP1, RBM3, WASF2, PCMTD2, RASEF, LMCD1, SOCS4, S100A14, SLC6A14, TAOK3, FNIP1, SND1, MKLN1, KPNA2, TUG1,
MARK2, ITGA3, RNF149, TAGLN2, TXNRD1, WSB1, SH3BP5, UBTD1, PACS1, UBE3C, PSMD8, C6orf89, DENND5B, STARD10, FTL, RSBN1, B4GALT1, VPS8, TRIM26, PSMG2, KANTR, CHPF, EFL1, NBPF15, ZNF516

Decreased expression (500):
WWOX, SULF2, KRT8, SLC39A6, BRIP1, KRT19, GFRA1, EMP2, KRT18, ESR1, AGR2, GRHL2, JARID2, GAPDH, TMEM64, LARGE1, PKM, NCOA3, SMYD3, ZMYND8, PARD3, ATAD2, SLC24A3, ASH1L, CA12,
CALR, ENO1, BIRC6, MACROD2, RPRD2, CENPP, MKI67, RPL37A, CTNND2, IFI6, PRKDC, GSE1, BMPR2, PPP1R13B, PMEPA1, NR2F2, KAT6B, SEMA3C, SCUBE2, GNA14, RAB31, PITPNC1, TRERF1, MAST4, P4HB,
USP34, TNRC18, APPBP2, LRP1B, SKA2, PPP3CA, TMCC1, XBP1, FZR1, SMIM44, SACK1B, RNF24, HUWE1, C1orf21, COX8A, GNAS, HMGB1, KYNU, BMP7, RAD51B, FANCA, PPDPF, AGAP1, RCOR1, CSTPP1,
ADCY1, USP32, RERE, NCOA2, R3HDM2, NF1, DIP2B, CPA6, REV3L, SMG6, ZNF609, SETD5, SRPK2, MAML3, ZFAND3, CCND1, CST3, FANCC, BRCA2, RBPMS, PRKCE, BAZ1B, SERPINA3, SUMO2, SPIDR,
PDE7A, MTDH, BRI3BP, POLK, NR6A1, ANKRD11, SCAI, TOM1L2, ATP5F1E, APBB2, SIDT1, DSPP, ADIPOR2, IMMP2L, GPC6, PSMA7, FAF1, TPD52L1, RNASE3, NUCKS1, RPS3, SIN3A, NEBL, GNPDA1, SIL1,
GNAQ, HDGFL3, CLTC, BPTF, NHSL1, TIAM1, ANKS1B, HACD2, PIK3R1, FANCI, KIF13A, CELF1, DGKH, XRCC6, TPX2, CELSR1, PPM1G, PPP6R2, CHD4, FREM2, GNB2, KTN1, CDV3, LY6E, SPATS2,
FOXP1, RBL1, MLLT3, MAP4K3, RPS6, MAN1A2, KRIT1, YWHAB, PPIB, NRIP1, MED12L, SHANK2, SSH2, KDM2A, CDKAL1, FAM120A, HACD3, RPS17, NUP214, SERF2, ITGB4, CALM1, RABEP1, MARK3, STXBP4,
NOP58, DNPEP, EHBP1, DHTKD1, NPAS3, HIP1, VPS13B, CAPZB, PTPRF, SUPT16H, HDLBP, ARID1A, EPHA4, MCU, AMZ1, RANBP17, RPL35, TRIO, WDHD1, PRIM2, SHISA9, CLASP1, SLC9A7, STIP1, TMSB10,
RBFOX2, HNRNPR, HDAC8, DNM2, RAB3D, EPHA6, HSPA5, ELOF1, PLXNA4, COA1, NUCB1, ARPC2, EEF1A1, PHF14, RSF1, WDR33, TTF2, NSD2, CNKSR3, COBLL1, HNRNPAB, TCF7L2, OLA1, RPL6, COPE,
MRTFA, HS6ST3, EEA1, CNOT10, MCM4, KCMF1, GTF3C2, IFITM3, MBD5, ARHGEF10L, RAD21, NECAB1, VTI1A, SON, TAF3, FOXK2, GMDS, AGO2, DPP8, BSG, CDC42BPB, RNGTT, TET2, RPLP1, CBX3,
TUBA1B, DTNB, TEAD1, TNK2, CD63, CCNI, VWA8, ADAMTS19, KPNB1, NHERF1, TGOLN2, NUP160, MINK1, CHCHD2, PIGU, METTL16, CALM2, RCC2, PRPF40A, PFN1, LATS1, ESRP1, DNMT1, ZRANB3, PTBP3,
BRCA1, POM121C, TRIP11, RAB30, RXRA, MAZ, NUMA1, KAZN, RTN4, SIPA1L3, CCT3, MECOM, SET, IFI27, TOP6BL, UBE2K, DLG1, NUP155, SLC4A7, MZT2B, TUFM, FBXW7, MON2, MLLT10, SP3,
CAPN7, RTN4RL1, DNAJC1, HSP90AA1, GPATCH8, KANK2, CASP8AP2, STIL, MTSS1, SCLT1, TRIP12, LAPTM4B, CDK5RAP2, CCAR1, CHD8, TMPO, IDH2, RPS10, POLE, SAP130, TMBIM4, TUBB, MTHFD1, PLEKHA7, HNRNPD,
FBXO34, MTA3, FCHSD2, NRG3, OSBPL10, SPNS1, UBAP2L, RPS7, HSPB1, DHX9, LRBA, ENOSF1, TYW1B, SASH1, THRB, LDHA, UBR3, PSMC5, WWC1, MPG, ZER1, PDIA4, EEF2K, RERG, ASAP2,
ITPRID2, PIGM, WDR59, EDF1, G3BP2, USP15, SEPTIN9, TPI1, LLGL2, MTMR12, SEC11A, MLEC, TMED8, ADI1, BLM, PPM1E, SLC16A6, ACTR2, VPS13D, EIF4EBP2, CTTN, SUCO, ARL3, GNGT1, DTD1,
MYO5C, LPP, PRR11, TTC28, C19orf53, BTBD7, RPS11, ZFR, ATP2A2, SNX4, FBP1, TBC1D2B, CORO1B, THOC2, NOL10, MGAT5, NPEPPS, NDUFS8, ZFP64, RRP1B, KATNBL1, MRPL41, SF3B3, GDI2, GNA12,
SMC5, EIF4G1, FAM168A, EZH2, MARCHF7, RMND1, CDK19, FUBP3, GATAD2A, VAPB, CDK6, STARD7, RNF168, AQR, PCMT1, MAPK9, CEP128, PTGES2, SUFU, DPP3, PCM1, FBXL17, RC3H1, UBE2E3, DHFR,
COG6, KIF5B, NHP2, CLSTN1, RNF169, RPS29, TXNDC12, MAP4, HELLS, ADGRL1, AP2S1, TAC4, SYPL1, SCFD2, RABEP2, MICU1, TUBB4B, RAB11FIP3, DNAJB6, SLC35E2B, DARS1, ARHGAP10, ZHX2, SMARCA4, HECTD1,
TMC4, TEX2, PARK7, CAP1, SCN8A, DLGAP5, SHROOM2, FTH1, SLC52A2, MCM10, TOPBP1, POLR3A, HNRNPA1, DCPH1, DNAAF5, RFWD3, CD164, CGGBP1, BICRAL, MYO1D, WDR82, SUCLG2, SUSD4, PRRT3, ARSG,
FOXRED2, RBM26, RBBP4, GTF2I, REEP5, CAMK2G, ARHGAP11B, TMEM245, ADCY9, PHIP, SKIC3, MCM7, PIP5K1A, UBE4A, NCOR1, CBX5, ECE1, ZNRF3, CFAP44, CNBP, CANX, EPS15, YWHAE, CDC27, LANCL2

Gene set: MCF7_SGI-1776 free base_10µM_24h
SGI-1776 free base 10µM perturbation in MCF7 cell line at 24h timepoint (Sci-Plex)
